Gene set: SA-1472548
Species: Homo sapiens
Database: Enrichr library LINCS L1000 Chem Pert Consensus Sigs
Set type: genes differentially expressed after treatment with a drug or compound
Resource: https://maayanlab.cloud/sigcom-lincs/#/Download

Up-regulated or higher (245):
MINK1, DEGS1, CEACAM7, TGM2, STAB1, AGR2, KCTD12, RPS4Y1, GULP1, JPT1, CD79B, LXN, ARPP19, ZNF804A, YY1AP1, PODXL, SLC14A1, ACAP1, OLFM4, MAFB, CLTB, TBCE, EIF2AK3, NR2F6, PLCB4,
ATP6V0D1, SLC20A1, CYFIP2, AFP, TRIM37, GLS, ATP9B, NOP16, TSPAN8, TARP, TNS3, CDA, SPINK1, IL13RA2, PLXNB2, MAN2B1, ALDOB, LIMS1, CUX2, CDH1, AP1M2, TNFRSF17, S100P, MMP7, SLC35F2,
FCN1, PAWR, SNRPA, YTHDF1, VCL, GNA15, NFIB, FLG, SLC75A1, SULT1C2, HOMER1, NANOG, ITGA3, MYO5C, LRRC17, LIN28A, MICAL2, CRISP3, JCHAIN, CDKN1B, RTN1, SERPINA1, PMS1, DACH1, LRP4,
PDGFA, SLC7A1, ELOVL6, NTS, HLA-DMB, HGS, LPIN1, HEBP1, PTGER2, DUSP6, KRT7, GLIPR1, LIPG, CD79A, MAST2, CD19, IFRD2, DHCR24, SOX9, MCTP1, TOB1, SPRY2, ADA2, PPT1, HLA-DMA,
DSG1, P2RY13, CIAPIN1, DYSF, PLK2, AKR1B10, HBEGF, SYNE2, SMYD2, COCH, MTA1, CTSC, DUSP7, SLCO4C1, ABCC10, TEX10, ARHGAP6, ATP2B1, AGPAT5, INAVA, CTSH, RRS1, CYP4B1, CTSE, ERBB2,
SEMA3C, MICU2, SLITRK5, DGKZ, LCK, THSD7A, SMPDL3A, RRP1B, FKBP11, SAMD4A, SCO2, APOH, SPINT2, UTP14A, TSPAN4, ROR1, POU2AF1, ZMYND8, UBAP2, TM4SF20, SFN, RPIA, NNMT, MYRIP, VNN1,
ANO10, CDC42EP3, CALML5, TUBA4A, PEG10, RIN2, CHERP, CHFR, ZNF91, HSPH1, HLA-DPA1, TACC2, VAMP8, SORL1, CFTR, PRKACB, CRABP1, TLE1, ANKRD1, CLGN, TXNDC9, ID1, CEACAM6, CDH16, TFEB,
MZB1, MNDA, TGFA, ISOC1, FBP1, FGF13, S100A8, TLR4, JAG1, ATIC, AMPD2, HEPH, ETV4, EPCAM, MSMB, KLK2, WT1, MICAL1, S100A2, ADCY2, PNMA2, TNIP1, NEBL, KCNAB1, CEACAM5,
NCOR2, HP, TMEM131, IGHMBP2, RIPOR2, FABP1, VOPP1, EREG, ALB, S100A11, CNIH4, FST, TUBB2A, AUP1, LUC7L3, GYG1, AOPEP, L1TD1, DPYSL2, CCN2, NVL, SLC12A2, TSLIG3A, MAST4, ATG3,
PUM3, CAST, AOC1, MYBPC2, SCNN1A, LTA4H, KLF10, CDC25B, TM4SF1, ORM1, TNFRSF21, DUSP3, KRT81, FLNA, LAPTM4B, RNF44, ENC1, CLEC10A, EIF1AY, HPCAL1

Down-regulated or lower (247):
ACKR3, ACTB, ADAMTS5, ADM, AGA, AHR, AKAP12, AKR1C2, AKR7A2, ALDH1A1, ALOX5AP, ANKMY2, ANO1, APOD, ARHGAP32, ARMCX3, ARMCX6, ASPH, ATF3, ATP13A3, ATP2B4, B2M, BAD, BANF1, BEX4,
BHLHE41, BSG, C1R, C1RL, C1S, C3, CA2, CALR, CASP2, CAV2, CCDC91, CD53, CD93, CD99, CDK1, CDKN1C, CGA, CHI3L1, CHI3L2, CLDND1, COL15A1, COL3A1, COX7A1, COXFA4, CPM,
CREM, CRK, CRYAB, CTSO, CUL4B, CXCL10, CYB5R2, DAZAP2, DCN, DDR2, DDX60, DIXDC1, DLD, DNAJB9, DRC9, DUSP5, EGFL6, EHF, EIF2S3, EIF5A, ENPP2, EPB41L1, ERGIC2, FABP5, FAM149A,
FEZ1, FGFR3, FHL2, FMOD, FTL, FXYD1, GALNT12, GATM, GGH, GMCL1, GNAS, GPNMB, GPR37, GSTM3, HACD3, HBB, HBP1, HERC5, HILPDA, HLA-A, HLA-B, HLA-C, HLA-F, HLA-G, HMG20B,
HNRNPL, HOXB2, HPGDS, HSD11B1, HSPA2, ICAM1, IFI6, IFIT1, IFIT5, IGF2BP3, IGFBP2, IGFBP5, IGFBP6, IL6, INSIG1, ITIH5, ITM2A, KCND3, KCNJ2, KCNJ8, KDM5A, KRAS, LAMA4, LDHA, LDHB,
LGALS1, LOX, LPAR1, LRRN3, LSM5, LTF, LUM, LY6E, LYN, LYPLA1, MAGEA12, MAGEA3, MAGEA6, MAGEB2, MAOB, MARCKSL1, MDK, MED28, MGST3, MKNK1, MMP12, MPZL2, MSX1, MTMR4, MXI1,
MXRA7, NDRG2, NDUFV2, NFAT5, NFKB2, NID2, NR4A2, NRCAM, NRIP1, NRIP3, NRN1, NTRK2, NXT2, OXR1, PCLAF, PDE4B, PDP1, PDS5A, PERP, PIK3R1, PLA2G2A, PLEKHB1, PLPP3, PLSCR4, PLTP,
PRAME, PRKAR2B, PRSS8, PSAT1, PSG5, PSMD10, PTGES, RASA2, RASGRP1, RBP1, RCAN1, RCN2, RDX, RGCC, RHOBTB3, RNFT1, RPA3, RSAD2, RTP4, S100B, SCD5, SERPINE2, SERPINF1, SLC1A3, SLC2A10,
SLC39A14, SMARCA1, SNX10, SOD2, SOX10, SP140L, SPARCL1, SPON2, SSPN, STC2, STMN1, STMN2, TAGLN2, TFPI2, TGFBR3, TIMP1, TM2D1, TMEM258, TMEM47, TNFAIP6, TNFSF10, TPD52L1, TPPP3, TSPAN13, TSPAN6,
TSPYL5, TXN, TXNIP, TYMS, UBA6, UBE2A, UBXN7, UCHL1, UQCRQ, USP18, UXT, VAMP7, VBP1, VCAM1, VTCN1, WFDC2, WNT5A, XAF1, YIPF5, YWHAE, ZBTB38, ZFPM2
